Organism: Homo sapiens
Source: Enrichr library L1000 Kinase and GPCR Perturbations
Set type: genes differentially expressed after knockdown, knockout, mutation or overexpression of the named gene
Resource: https://clue.io/

Up-regulated or higher (300):
AAK1, ACVR2A, ADAM12, ADGRE2, ADGRE3, ADH6, ADTRP, AFDN, AGO4, ALAS1, ALPK1, ALX3, ANP32B, APOC3, APOO, ARMC8, ARMC9, ATP12A, ATP6V1G1, ATR, BCL2L13, BEST1, BMAL1, BPTF, BRF1,
BTBD18, BTBD7, BTC, C11ORF48, C5AR2, C9ORF38, CASS4, CC2D2B, CCDC28A, CCDC90B, CCR2, CCT8, CDC37L1, CEBPD, CEP290, CEP43, CETN3, CFAP46, CHAT, CHD2, CHIA, CHRM3, CHST4, CLTC, CNTN5,
COPS2, CPT2, CSNK1A1, CTAGE1, CXCR1, CYP2C8, CYP4F3, CYRIB, DCAF1, DDR1-DT, DEPTOR, DESI1, DFFA, DGKE, DNAI1, DNAJC17, DOP1A, DPPA4, EDA, EIF2B2, ELL, EPAS1, EPB41L5, EPRS1, EPS15L1,
EVL, EXO5, FAM76A, FAU, FLJ11292, FOSL1, FOXN2, GADD45B, GALK2, GAS6, GBF1, GDF10, GFRA2, GJA8, GJA9, GJB4, GLCE, GLO1, GM2A, GMPPA, GPR107, GPR173, GPR32, GPX5, GRM5,
GRTP1, GTPBP10, GUCY1B2, H2AC16, H2AC4, HEMK1, HFE, HINT1, HMGCL, HNRNPA3P1, HRH4, HSD17B1, HSDL2, HSPB3, IFNA10, IFNA5, IFT38, IL13RA2, IL17A, IL33R, INPP4B, INSL6, ISG20L2, ITFG1, ITPKC,
JHY, KCNMB2, KIAA1654, KLHL35, KLHL9, KLK15, KRT19P2, KRT85, KRTAP1-1, KRTAP2-4, KXD1, LAT2, LCP2, LHCGR, LIMK2, LINC01711, LIPF, LOC100127972, LOC257152, LRP2BP, LRRC23, LRRC49, MACF1, MAGEA8, MAN2A2,
MAP7, MAPKBP1, MCCC2, MDM2, MFAP3L, MFN1, MIPEP, MPC2, MT4, MTFR1, MTRF1, MTRF1L, MYCNOS, N4BP2L2-IT2, NF1, NFS1, NOP10, NPM3, NPVF, NR2E3, NUDT7, NUP210, NUP214, OGFOD1, OR1D2,
OR1E1, OR1G1, OR2J2, OR2W1, OR3A3, OSBPL7, OTUD4, OVOL2, PABPC1, PAFAH1B2, PAK1, PAM, PCDHGB5, PCID2, PDHX, PDIA5, PHF20, PIGL, PITPNM1, PLAC1, PLEKHM1, PLG, PMCHL1, POLR2B, POLR2J4,
PPBPP2, PPFIA1, PPT2, PRG4, PRKAB2, PRKAG2, PRKCD, PRO2964, PRPH2, PSMD9, PURG, RAB20, RAB22A, RAB30, RACK1, RAD52, RADX, RALYL, RARS2, RCAN3, REPS1, RFXANK, RGS3, RHPN1-AS1, RIOX2,
RNF125, RNF185, RPL35A, RPL6, RPL7, RPS20, RTRAF, SCAMP5, SCAPER, SCN1A, SEC63, SENP2, SERPINC1, SGCD, SHANK2, SIGLEC8, SIKE1, SIRT3, SKIL, SLC16A4, SLC16A5, SLC25A12, SLC25A30, SLC6A6, SLCO1A2,
SLTM, SMAD5-AS1, SMIM8, SNAPC5, SNX13, SPATA6L, SQOR, SSUH2, SUGP1, SYNC, TAAR2, TAF10, TAS2R1, TBC1D22A, TBC1D2B, TECTA, TGDS, TIMM8B, TNC, TOX4, TRAV8-3, TRMU, TRPC3, TRPM3, TSC22D3,
TTYH1, UBR2, UNC119, USB1, USE1, USP29, UTP14A, UTS2, VAV3, VDAC2, WDR5B, WNT1, XIAP, ZBTB44, ZMYM2, ZNF214, ZNF224, ZNF302, ZNF334, ZNF354A, ZNF362, ZNF484, ZNF493, ZNF562, ZNF8

Down-regulated or lower (300):
ACAT2 MVK MRPL58 HDAC6 BDH1 SAFB2 SYNE2 NOSIP EFNA2 LBR ECH1 SLC8A2 RELB KCMF1 LARGE1 TEX261 SNW1 DDX54 CTDP1 UBR4 PPP6R3 MLLT11 FOXRED2 ITSN2 DCAF15
MFAP3 CLUL1 HLA-DQA1 CTDSPL RAB35 COG4 PNLIPRP1 KBTBD4 C14ORF56 FCAR GABRA1 CDKL1 ANKRD36BP2 SH2D3A YY1AP1 CDH10 RFC2 UNC93B1 USP7 MAP3K1 PHEX CLPP SLC8B1 LUC7L SUMO2
ZNF639 CDK3 TP53 ADGRB1 NUCKS1 POLA2 FSHR SPRED2 SOX30 SLC26A1 GRIN2B SLC19A3 E2F1 ABCD3 ZC4H2 CYBC1 GABARAPL2 OR5I1 PFKFB4 WDR43 OLAH WASF3 KCNQ4 MAPK11 TSN
LOC100129648 TPM1 EZH2 RAB3B TATDN2 HOXD9 POU2AF1 MTCH2 CACNB3 GIPR ATAD2B ITGB5 DAPK3 CAND1 TOP6BL SP2 LOC157627 TBL1Y TAGLN3 INTS7 SMYD5 PI4KB KDM3B CAND2 JAK3
GP2 BMP15 SORBS3 CDX4 ZFTA AGFG2 PPID SSR3 ONECUT2 WDR6 C2orf72 MMRN1 MUSK IGHG1 NPBWR2 SLC9A7 ZFTRAF1 FGF23 CSK MALT1 CADM3 ADCY6 PDCD1 PPFIBP2 MAST2
TSSK1B LIMS2 INPP5J KLF17P1 ZNF675 NME6 NPPC TNPO2 LHX5 CEND1 SCLY SLC12A9 NEDD4 INTS15 CHRNA1 TARDBP PLCG1 PEPD FAM171A1 TRD HNF4A INPP1 S100A4 TCL6 ARFIP1
MRPS34 DNAJC9 PRKN ITGAE KHDRBS1 ZFP37 WASHC3 DLK2 POMC CPNE6 TSPAN9 YTHDC2 USP19 DUS2 ACTL6B NCF1C SNF8 ERBB3 C2CD5 SLC22A14 VGLL3 BCL7B PSMC3IP VENTX CHRND
PSMB8 MAP7D3 APPBP2 TRAIP SLC22A13 SNTB2 FRS3 PTPN1 PCDHA2 RANBP1 TIMELESS PPP1R15A PSMD1 SPHK2 SNRPA PHF2 ARMC7 GID8 KIF25 OR2H1 GNG13 RNH1 EPHB4 PI4KA TMEM121
ACTN3 TCEAL2 SPG21 RBMXL2 RLIG1 GABRA3 ZSCAN12 CYLC1 SCN5A ARSF PAK2 INSL3 TNFRSF10D NOVA2 RIN2 KIFC3 PSPN ETV2 TIMP4 CYTH3 ARHGAP1 DOCK10 SAFB STAB2 RGS11
STAG1 LIMK1 MORC1 KANK3 SYT1 NPAS3 TLK2 ASMTL-AS1 SPANXC CDK4 OBI1 SLC2A6 IQSEC3 FCN2 CDK6 PRMT8 TRBV10-2 LMTK2 FNDC11 PRKAR1B SPOUT1 WEE1 NAGPA LPA AGAP2
H1-1 ANGPT4 MSH6 RBM12 SNRNP40 HNF1A HLCS THAP3 CTCF OGFR COL8A1 IGH SARDH TBC1D2 CIITA HSD17B14 CEMP1 NDUFS7 VN1R1 CBX2 AP4S1 STK25 TADA2A COL4A3 SLC9A1
PCDHB11 DPY19L1P1 TMEM109 IL4 BUB1 COMT CIZ1 TUBB6 ALKBH4 CTNNAL1 PARP1 ANKZF1 ELK1 BAG5 ORAI2 LRRC20 KIAA1661 GRM1 SBF1 IP6K1 GPER1 HAND2 PBRM1 SMARCD1 PYY2

Set: MRGPRF knockdown 96h MCF7
